LY-294002-5937
Homo sapiens, Harmonizome dataset CMAP Signatures of Differentially Expressed Genes for Small Molecules

Set type: small molecule perturbation
Association: gene-small molecule associations by differential expression of gene following small molecule perturbation
Measurement: gene expression by microarray

Increased expression (99):
RNF126P1 SS18 SNCAIP MNMIP1 NRL UBOX5 PROX1 H2AC13 AKAP10 KLHL24 URB1 CD40LG TNS1 RPL10 APOLD1 SLC5A1 NUP214 DAB2 ZNF136 MST1 DOK3 LLGL1 NT5E TBXA2R IRS2
ZSCAN18 SPDEF CPA4 L3MBTL1 DMPK PDCD2 GPR21 SMARCA2 AASS ZNF304 FOS FAM107A POPDC2 SLC12A4 SIRT3 HAS1 ARFGEF2 YY2 ACP3 ST8SIA3 YPEL1 ZNF10 TBX10 RPS6KA2 KRIT1
ARID1A ABCB6 NEFM CCNT2 ETV6 CALB2 SRGN NPRL3 MAPK4 MEF2D COMT ENO3 SLCO3A1 CSF1R ZC3H13 PLK3 NECTIN1 TBCD RNF5 COL11A2 RETREG1 NRTN FBLN1 TXNIP KSR1
SPARCL1 TEX261 GOSR2 ICA1 PAK4 ARVCF TRIM25 LMNA DNASE1 PVR CHAC1 F9 VWA5A DVL3 GP1BA C8orf44 SPINK5 PRMT8 TEX15 GNL3L ETV7 LTC4S PENK COL6A1

Decreased expression (98):
MAGOHB, DTX2, GRAMD1C, NPTX1, NYNRIN, CYP27B1, RPGRIP1L, LOC390998, R3HCC1L, FKBP10, MANEA, CHML, SDC3, TAF13, C2CD2, ARC, CYP26A1, BCL11B, ZNF750, RNF146, SMCO4, GCNT1, FGD1, PIGN, MSX1,
BLNK, SOAT1, E2F8, SPAG1, CRMP1, OAS3, ZFP69B, S100A2, NME5, MVD, HEY2, CALML5, ZNF329, CPOX, PLAC8, GNAZ, ZNF428, ZNF532, B4GALNT1, CHST10, DNAAF2, BAG2, PHEX, GJA1, SMPD2,
ACSL4, LY6D, CHST11, GTF2I, MEGF8, SLC27A6, CA2, GATA4, SNHG3, VASH2, FOXRED2, CD302, TUBA3D, BRINP3, DNAJA4, FAM30A, VLDLR, PARPBP, TNFSF9, BEGAIN, FAM169A, NFE2L3, SAYSD1, GNG13, KCNN1,
PER3, EXD3, FBXO22, BCO1, KBTBD11, ADORA2B, KLHL21, P2RY6, PCDHB13, PITPNM1, ITPKB, SGK1, SLC67A1-AS, BATF3, PLA2G3, SLC8B1, FOXN2, HPN, DLEU2, MATCAP2, COL9A3, ELSPBP1, JAK2
